# carbidopa DB00190 mouse GSE47099 sample 3293

Organism: Mus musculus
Source: Enrichr library Drug Perturbations from GEO
Set type: genes differentially expressed after treatment with a drug or compound
Resource: http://www.ncbi.nlm.nih.gov/geo/

Up-regulated or higher (341):
2310007H11Rik, 9530009G21Rik, Aacs, Aass, Abca6, Abcb11, Abcb4, Acaa2, Acat3, Acot1, Acot2, Acox2, Acsl1, Adamts1, Adgrl4, Agt, Agtpbp1, Agxt2, Ahsg, AI182371, Akr1b7, Akr1b8, Akr1c6, Akr1d1, Alb,
Aldh1l1, Aldoc, Alpk1, Ambp, Amy1, Angptl3, Angptl4, Apcs, Apoa2, Apoa5, Apoc1, Apoc4, Apof, Apoh, Apon, Aqp9, Arg1, Arrdc3, Asns, Tat, Atp8a1, AY512949, Azgp1, Baat, BC021614,
BC035947, Bcl2l15, Bhmt, Bhmt2, C3, C4a, C4bp, C87977, C8a, C9, Ca4, Cpb2, Ccl9, Cd163, Cd5l, Cdo1, Cebpd, Cers4, Ces1c, Ces1d, Ces1f, Ces1g, Cfh, Cfhr2, Cfi,
Chst4, Clca1, Clu, Cp, Cry2, Cxcl13, Cpn1, Cyp2a12, Cyp2a5, Cyp2c39, Cyp2c70, Cyp2e1, Cyp2f2, Cyp2j11, Cyp2j5, Cyp4a14, Cyp4a31, Cyp4a32, Cyp4b1, Cyp4f15, Cyp51, Cyp7a1, Cyp8b1, Ddah1, Ddit4,
Defa35, Defa37, Dhcr24, Crp, Dmgdh, E230001N04Rik, Eci2, Lbp, Eid3, Eif4ebp3, Elovl2, Epas1, Etnk2, F2, F9, Fah, Fam133b, Fasn, Fchsd2, Fdft1, Fdps, Fetub, Fga, Fgb, Fgg,
Fgl1, Fkbp5, Flvcr2, Fmo2, Fmo3, Fut4, G6pc1, Gc, Gclc, Gcnt3, Gdap10, Glud1, Gm10400, Gm13375, Gm3579, Gm5424, Gml, Gnmt, Gpt2, Gramd2a, Gsta3, Guca2a, Gulo, H2-Q10, Haao,
Hal, Hamp, Hba-a1, Hbb-b1, Hbb-bt, Hc, Hgd, Hmgcr, Hmgcs1, Hmgcs2, Hmox1, Hp, Hpd, Hpgd, Hpx, Hsd17b13, Hsd17b7, Hsd3b2, Hsd3b3, Idi1, Ifi205, Igfbp1, Inhca, Insig1, Ip6k2,
Isx, Itih1, Itih2, Itih3, Itih4, Kmo, Kng1, Kng2, Kyat3, Lamb3, Lcat, Lcn2, Ldlr, LOC100505155, Lonrf3, Lrg1, Lss, Gckr, Mapk6, Mat1a, Mbl2, Mecom, Mgat4c, Mgst1, Mknk2,
Mmp7, Mptx1, Msmo1, Mss51, Mt1, Mt2, Mtarc1, Mug1, Mug2, Mug3-ps, Mup20, Mvd, Mvk, N4bp2l1, Naaladl2, Nampt, Nat8f2, Nat8f6, Nat8f7, Nckap5, Ndrg1, Nfil3, Nr1h4, Hrg, Nrn1,
Nsdhl, Ociad2, Or6c3b, Orm1, Orm2, Pah, Pank3, Pappa, Papss2, Pck1, Pdk4, Pdx1, Pemt, Per1, Per2, Pex11a, Pla2g4c, Plce1, Plekhh1, Plg, Plscr1, Pmaip1, Pmvk, Pnet-ps, Pnliprp2,
Rbp4, Polr3g, Pon1, Ppp2r3a, Prodh, Ptk6, Pzp2, Rbm3, Rbm48, Rdh16, Rdh18-ps, Reg3b, Reg3g, Retnlb, Rgn, Rgs13, Rnf125, Rnu2-10, Rorc, Saa2, Saa3, Saa4, Serpina1b, Serpina1c, Serpina1d,
Serpina3k, Serpina3m, Serpina3n, Serpina7, Serpinc1, Serpind1, Serpinf2, Sgk1, Spp1, Sh2d7, Slc10a1, Slc10a2, Slc13a1, Slc16a9, Slc19a2, Slc19a3, Slc25a47, Slc30a4, Slc35e3, Slc38a3, Slc38a4, Slc39a8, Slc47a1, Slc6a13, Slc6a3,
Slc6a6, Slc7a15, Slc7a2, Slco1a4, Slco1b2, Snora44, Snora73b, Snord42b, Snord47, Sptssb, Sqle, Sqor, Srd5a2, Srebf2, St3gal5, Stard5, Steap4, Sugct, Sult1a1, Sult6b2, Me1, Tdo2, Tfr2, Tifa, Tmem267,
Tmem37, Tmigd1, Tmprss15, Tnfrsf21, Trf, Tsc22d3, Ttc36, Ttpa, Ttr, Uox, Upb1, Vnn3, Vsig4, Vtn, Wfdc21, Zbtb16

Down-regulated or lower (259):
9130230L23Rik, Abca1, Abcc2, Abcg5, Abcg8, Acsf2, Acta2, Actg2, Acy3, Adh6a, Adipoq, Adora2b, AI427809, Aif1, Aldh18a1, Ankrd37, Antxr2, Anxa4, Ap1s3, Aplp1, Apol10a, Apol9b, Aqp8, Art2b, Asb2,
Aspa, Aspn, Atf3, Atp2b4, Bfsp1, Bmp8a, Bnip5, Bst1, C3ar1, Ca2, Ca3, Cap2, Casp1, Casp3, Ccl24, Cd209a, Cd59a, Cd74, Cd96, Cdc14a, Ceacam18, Ceacam20, Ces2a, Ces2b, Cfd,
Chrm2, Cldn4, Clec4n, Cnn1, Cpe, Cpne2, Cst6, Cubn, Cyp1a1, Cyp2b10, Cyp2c29, Cyp2c55, Cyp2c65, Cyp2c66, Cyp2u1, Cyp3a25, Cyp3a59, Cyp4f16, Dbp, Ddc, Ddit3, Ddx60, Des, Dgkb, Dgkd,
Dhx58, Dio1, Dnase1, Dusp6, Eci3, Eepd1, Enpp7, Entpd5, Exoc3l4, Far2, Fbln1, Fbxo25, Fosb, Gbp11, Gbp2, Gbp2b, Gbp3, Gbp7, Gcg, Gm10768, Gm11437, Gm12250, Gpr155, Gpr17, Gprc5a,
Gramd2b, Gsdmc2, Gsdmc4, Gvin-ps3, Gvin-ps5, Gvin4, Gzma, Gzmb, H1f2, H2-Aa, H2-Ab1, H2-DMa, H2-DMb2, H2-Eb1, H2-Q2, H2-T23, H2-T27, H2bc4, Hbegf, Herc6, Hsd17b2, Hsd17b6, Hsd3b5, Hspb6, Htr2b,
Iapp, Ido1, Ifi44, Ifi47, Ifit1, Ifit3, Ifit3b, Igfbp6, Ighv1-26, Ighv3-6, Igk-V28, Igkj1, Igkv1-117, Igkv10-96, Igkv5-43, Igkv6-15, Igkv8-19, Igkv8-30, Igkv9-120, Igsf23, Il13ra1, Il2rg, Il33, Irgm1, Irgm2,
Isg15, Itga8, Jchain, Kdelr3, Krtap31-2, Lama3, Leap2, LOC435333, Lpl, Ly86, Lypd8l, Maged2, Mcoln3, Mep1a, Mir200b, Mir215, Mmp9, Ms4a7, Mup6, Myh11, Myl9, Nkg7, Npc1l1, Nr0b2, Nr1d1,
Nts, Nuak2, Nudt5, Oas1e, Oas3, Oasl2, Oat, Ocm, Ogn, Oxct2a, Paqr9, Pcp4, Pdlim3, Pilra, Pilrb1, Pla2g2d, Plekha1, Pln, Rbp7, Postn, Ppard, Psmb10, Psmb8, Ptn, Ptprh,
Qpct, Rab30, Rasgef1b, Retn, Rgs5, Rmdn3, Rnf167, Rnf186, Ros1, Rtp4, S100g, Saraf, Sema7a, Sesn1, Slc14a1, Slc20a1, Slc2a7, Slc34a2, Slc39a4, Slc46a1, Slc5a4a, Slc9a2, Slco1a1, Spart, Spats2l,
Sprr1a, Sprr2a1, Sprr2a2, Spryd7, St3gal4, Stap1, Stat1, Sult2a8, Synm, Tagln, Tbc1d31, Tgtp1, Tinag, Tlcd2, Tmem171, Tmem86b, Tnc, Tns4, Tpm2, Trim12a, Trim30a, Trim30d, Trim38, Trim5, Tspan2,
Ube2l6, Ugt2b1, Unc93a2, Usp18, V165-D-J-C mu, Vwa1, Xkr9, Zbp1, Zfand2a

Study: GSE47099
